Organism: Homo sapiens
Source: Enrichr library Diabetes Perturbations GEO 2022
Set type: genes differentially expressed in disease samples or models against controls
Resource: https://appyters.maayanlab.cloud/#/Gene_Expression_T2D_Signatures

Up-regulated or higher (191):
ABHD16B, ADAMTS12, ADAMTS14, ADCYAP1, ADCYAP1R1, ADGRB1, AHRR, AK4, ALOX12B, ANKS1B, APBA2, ARHGAP15, ARSJ, ATP2A1, AZGP1, CABP2, CACNG7, CCDC142, CCKBR, CCR2, CD177, CD244, CD247, CD69, CDKN3,
CEACAM16, CEL, CELA2A, CELA3B, CHRM1, CHRM2, CHRNA5, CKM, CLDN18, CLPS, CNKSR2, COL7A1, COL8A2, CPA1, CPB1, CRHBP, CTRB1, CTRL, CXCR6, CYP1A1, CYP1B1, CYP27B1, DCC, DLEU7, DLL3,
DPEP1, DPYSL4, DRD1, ECEL1, F13B, FGF13, FGR, FMOD, FST, FXYD7, GALNT15, GDF1, GP9, GPHB5, GPR151, GPR6, GRID2IP, GRIK3, GRM2, GRM7, GRP, GUCA2A, HAPLN3, HESX1, HHIPL1,
HOXA3, HOXB5, HPCAL4, HS3ST5, HTRA1, IGFBP6, IGFLR1, IL20RA, INF2, IRS4, ISLR, IZUMO1, JPH2, KCNA6, KCNJ13, KCNRG, KCTD19, KIF26B, KIRREL3, KLHL38, LINGO2, LIPG, LMOD1, LOX, LOXL3,
LRRD1, LRRTM1, LSP1, MARCO, MATN4, MSMP, MYOC, NEFL, NEXN, NKD1, NKX6-2, NPY4R, OBSCN, OLFML1, OMG, OTOF, P4HA3, PAX3, PCDHB10, PDLIM3, PDZD9, PHF24, PHOX2B, PINLYP, PIPOX,
PNLIP, PPBP, PRMT8, PRND, PRPH, PRRG1, PRSS2, PRSS3, PSCA, PTCHD1, PTPRCAP, RAC2, RASGEF1C, RASGRP2, RASL10A, RASL11A, RBP1, REG3G, RPS12, RTL1, SAP25, SFTPA1, SHOX2, SKOR1, SLC12A1,
SLC13A5, SLC18A3, SLC22A2, SLC34A1, SLC43A1, SLC44A5, SLC45A1, SLC47A1, SLC5A7, SORCS3, SP8, SPDEF, SPINK1, SRCIN1, STAC, STK32C, STMN2, SYCE1, SYCN, SYNDIG1, TAC1, TCEAL6, TENM1, TEX11, TFAP2B,
TGM1, THY1, TLX2, TPO, TREM1, TRIM36, TWIST2, VIP, VSIG1, WAS, WFIKKN2, YBX2, YY2, ZAR1, ZBED6, ZPLD1

Down-regulated or lower (171):
GATA5, SPNS3, LAMA3, LY6D, OAS3, CMKLR1, SPTSSB, B4GALNT2, ABI3BP, ADGRG2, SERPINA9, TEAD4, IL5RA, HOXD8, ARMC2, GCNT3, MAB21L3, KMO, TRPV6, EPN3, PTK6, DCSTAMP, CPLX4, PROZ, TNFSF15,
FOSB, ART4, UGT1A1, SYT8, WFDC1, LEF1, PZP, SMPDL3B, MYZAP, PLCXD1, ARL14, ITGAE, PSPN, SRMS, GABRQ, RAD51B, SGCD, S100A14, DKKL1, CD27, GPR25, ONECUT2, HRH1, FBXO15, NPC1L1,
ZDHHC22, SH3RF3, NOS1AP, FOXA1, ATP6V1C2, IMPG2, DNALI1, TCHH, LGALS4, PRKAG3, DUOX2, TLR5, DSG3, SLC17A2, ESR2, TRIM29, SLC25A18, HPX, TMEM171, VRTN, NT5C1A, CDH17, IL23A, MCHR1, GIMAP8,
GPR143, CAMK2A, ADCY10, SLC9A2, GJC3, ANGPTL3, TMEM45B, TSPAN11, FABP12, FOXO4, STC2, DUSP9, ABHD12B, SCARA5, DUOXA2, PLAC8, HSF5, SLC28A1, CNDP1, INSL3, TTLL9, SLC9A4, LRRC66, LRRC9, MUC20,
AMPD1, NLRP12, VNN1, CORO6, KLHL3, TRIM15, STX19, TMT1B, DRD2, TOMT, EDDM3B, KCNA7, ADGRB2, CES4A, RASSF9, WFDC2, DDI2, VWA3A, WNT7B, TNFRSF14, CROCC2, ACOX2, IQUB, IGLON5, GSTA2,
EPOR, LDB3, AIRE, GABRB2, TSTD1, RNF17, SEC14L5, PGLYRP1, EFEMP1, CAPN3, APOBR, HIF3A, FAT3, CIDEC, DNAH10, SLC9B1, COMP, CD2, SYNPO2L, ELF5, ANXA8, PLIN5, ACSM3, AKR1D1, RHBG,
SPATA32, FBXO48, MMP27, CRYGS, CARD14, ANKRD22, COL4A4, OPTC, TMC8, ENDOU, TMPRSS3, GPR21, GJB1, CDSN, NOBOX, KLHL40, SLFN14, ANKRD1, PROKR1, ABCA12, IFI44

Gene set: GSE101722 Vehicle-vs-ML351 Mm Islet
Study: GSE101722
